# GSE235682_3_v_0_rbl2_mouse

Organism: Mus musculus (genes given as human orthologs)
Source: Harmonizome dataset RummaGEO Gene Perturbation Signatures
Set type: gene perturbation
Association: gene-gene perturbation associations by differential expression of genes across RNA-seq samples from NCBI GEO
Measurement: gene expression by RNA-seq

sictl mci mef cell line mouse embryonic fibroblasts sirna control mcidas overexpression day 4 vs sirbl2 mci mef cell line mouse embryonic fibroblasts mcidas overexpression day 4 (RummaGEO, )

Decreased expression (1180):
CDC42SE2, MIEF1, IGFBP3, TMEM119, TSLIG3A, SLC24A3, WDR4, PLCXD2, PLOD3, DZIP3, CYTH3, VGLL3, PREB, ATM, B2M, LTBP3, PDXK, CXADR, CSRP1, TRIM16, EPRS1, RRS1, PDE10A, TPM2, IGF2,
FXYD6, TAGLN, FAT1, SLIT2, BID, TFG, GPR176, MTHFD1L, IMPDH2, SLC6A8, SARS1, NR4A1, ADM2, ADGRA3, DICER1, RPL7A, NSUN2, LMAN2, TGM2, MSH6, TCF25, HSPA13, MTMR10, BZW1, PPP1R15A,
NCAM1, P4HA1, MASP1, PRKG2, PABPC4, CREBZF, CLIP2, CTSS, PLA2G12A, GPAT4, PLXNA3, DHRS9, CCT6A, VEZT, TAF15, RPS5, KAT6B, ERO1A, CORO1C, DISP1, ISLR, DLG3, SYT11, CARD10, AARS1,
PPP2R2C, STRIP1, SSBP3, ITGB1, NUB1, SLC23A2, PITRM1, PRDX5, CASP3, GTPBP2, DNAJB5, LTAP1, TIMP1, ZBTB47, PLS3, DIP2A, SLC25A25, CUL5, HK2, ESD, ANKMY2, SLC7A3, PITPNC1, SLC6A4, SESN2,
IER2, SIGMAR1, ARL5A, CERS1, FBLN5, NUAK2, PTPRN, URI1, DDAH1, TSC22D4, WBP1L, TIMP3, NDST1, RAB39B, KCNJ15, GLRB, NUPR1, MEF2D, IGFBP7, ARMCX6, MDGA1, PGM1, FYN, TTYH3, ANKRD52,
KAZN, PALLD, YWHAE, PKD2, ZFAND2A, HHIP, MTCL1, OGN, TES, RIC8A, SERPINF1, LRRC8D, FAR1, BNIP3, SDC3, GYPC, GMPPB, ANXA3, CLUH, CRIM1, CCN1, HSP90B1, EREG, AEN, ATP5F1B,
FLNB, NPLOC4, ST3GAL1, GLIS2, GSDMD, ADAM23, HSD17B12, MROH1, COLGALT1, SNX8, ZNF142, NOP14, EPS15, SNCA, FAM171A2, RBL2, WDR36, GPD2, PIGT, TENT4B, COL7A1, UBA6, YARS1, SLC45A4, DOK5,
RPS20, PDIA3, ITPRIPL2, CPXM1, BZW2, NIBAN1, TNFRSF10B, NCLN, CDC25A, ZNF827, PDLIM7, MPZL1, WDR75, EIF3M, IFRD1, ANK3, TFPI, AGRN, LBH, STX6, COL8A1, SLC44A2, ABHD5, LUZP1, PRRC1,
SLC25A44, TMED9, RPS19, HID1, CFL1, RPS18, BGN, XPO7, GNL3, EML4, NONO, SPON1, EPHB3, LAMP2, TXNDC5, EGR1, RPS2, IGF2BP2, TXN2, ALDH1L2, ZFP57, ATXN1L, USP13, CLPTM1L, TSC1,
PIGH, ETV4, SRPRB, PAPSS2, PJA1, CHAMP1, ARFGAP1, USO1, COL5A2, NT5E, MAGED1, TLN1, LHFPL1, GASK1B, IPO5, UBA1, CAMTA2, FAM234B, ITGAV, NGFR, HSPD1, APOE, SPTBN1, CCND3, ETV1,
RPL6, FAM131B, TXNRD1, ACSL5, SNAPC4, CSF1, PKP2, JPT2, SULF1, PTGIS, SPRY1, ADGRL3, ADGRL1, STX16, MEX3A, C1orf198, PTK2B, ABCC1, CCN2, ARHGDIA, RBFOX2, FBXL6, DDIT4, SHMT2, PSAT1,
TNK2, SLC40A1, MEDAG, ABCA2, TMEM248, ADAM15, UHMK1, SCX, PPIF, GAS6, RPLP1, POU3F3, EPHB6, TMEM176A, NUCB1, TTC7A, ZBTB7B, IGFBP2, CALD1, MEST, TAF3, NOL6, ATIC, BLMH, DDIT3,
WARS1, ASAH1, GALNT18, SH3TC2, TRAF4, DNAJB11, SRM, SNRK, WDR72, METTL2A, NAB2, WFS1, ADCY1, CHID1, HMGA2, CYB5R2, SELENOW, EEF2, NUCKS1, HEATR1, MYBBP1A, CRYAB, SLC35H1, LASP1, ERCC5,
NOP2, CCDC6, ERAP1, IFFO2, FHL2, S1PR3, RNPEPL1, CTXND1, NCKAP1, SYNPO, GAP43, PFAS, NPM1, PLSCR3, SVIL, PTPRB, RPL18, ANKRD13C, ANAPC1, GNS, ZNF623, THBD, MARCHF5, TMEM128, SLC7A5,
NARS1, PGRMC2, MYL9, ACTG1, ZNF281, DGKE, ACTG2, NXPE3, TTLL12, IVNS1ABP, NRP1, JDP2, TBC1D24, NOC2L, TNFAIP1, PYCR1, LY6E, SLC7A1, CKB, DAPK1, SOAT2, RBM18, TSPAN9, PXK, YAP1,
TTC23, RCAN1, B4GALT2, SEC23A, RBM19, TRIB3, EIF4A1, MDFIC, ROCK2, SERPINH1, PMAIP1, LMBRD2, NECTIN2, SELENOM, TTC28, ZNF367, E2F4, NCKAP1L, TANC1, GNG12, TNS1, KLF15, PRKG1, PKN1, DBN1,
BICC1, KLF13, TBC1D2B, GDPD5, FAXC, EHBP1L1, PDIA6, PSEN1, NANS, OGFOD1, SOCS5, TMCC1, SEL1L, CD276, EEF1B2, BNIP3L, AP1B1, SETD7, UBE4B, TCF7L2, TGFB3, APMAP, POP1, COL1A2, IMPDH1,
TSR1, HYOU1, IFNAR1, CRELD2, LPAR6, NKX3-1, SLC2A6, MYADM, MAGT1, EIF4EBP1, SMYD5, RARS1, CARM1, ALG2, AP3D1, WDR81, MRC2, PSMD11, GADD45A, CREB3L1, CPOX, RIN1, SLC3A2, EIF2S3, PDE4B,
BTG2, PTPRJ, TRPT1, VEGFA, AP1AR, TSPYL2, EPHB2, HARS1, METTL13, SRPRA, BTAF1, RNF168, IGF2R, ZC3H7B, CDSN, PRKCI, STARD5, PIGQ, STBD1, ETV6, SEPTIN11, DESI1, INHBA, HERPUD1, FAM20A,
ZFP90, OSBPL5, MDN1, FAM3C, PPM1L, CAPNS1, JAG1, RALGAPB, RNF24, GDF11, DOCK6, SLC38A4, ARFIP2, ATP13A3, EBNA1BP2, CYFIP2, UBAC2, DSE, ZYX, ENG, METTL22, RGS4, GRB10, DPYSL3, ARL8A,
LIMK2, MTAP, ATP6V0A2, EPG5, COA5, CSNK1A1, FLNC, CAVIN1, MCM5, UBE2Q2, PRPS1, TEAD2, RFC1, IRS2, DAAM2, ALCAM, NES, PDHA1, YPEL5, ERLN, PALM2AKAP2, AMOTL2, ADCY4, TRAK2, KIRREL1,
MAPK7, SNX19, COPG1, GUK1, GPC3, BLCAP, RAB23, ADGRA2, PPP6R2, MYH9, BCS1L, RAB1A, C1QBP, MCM4, SLC4A10, POLR2H, CHD3, LGALSL, SORCS2, ACVR2A, CCN4, RGS16, IBTK, CDON, PRSS35,
CLDND1, PTPRQ, SLC16A1, PODN, EFNB2, HDLBP, SEC61A1, EIF3I, DCHS1, IL6ST, NAAA, SLF2, FBLN2, ANKRD1, MFAP4, PARVA, PAWR, NOP56, SHROOM4, PLPBP, SERPINE1, SLC6A9, CHRNB1, HSPA5, RND1,
MGLL, IL2RG, RPS27A, PSRC1, RPL29, PPP2R1A, ARPC1A, WSB2, RPA1, ZNF782, FLVCR2, FLRT2, REPS1, ARHGEF40, GPALPP1, NOL9, GNA11, NFATC3, TGIF2, VCL, CHST11, NPY1R, COPA, CMKLR1, DNPEP,
RAB10, RPN1, ANO3, RPLP0, IDE, SEPTIN7, CDCA7, TPM4, FLNA, SUN2, CA6, MRTFA, P4HB, KIF1C, CSPG4, PSMD2, SURF4, KHSRP, UGGT1, ATF4, HDAC4, ZNF365, TIGAR, NFE2L1, PCDH9,
NDFIP1, IL17RD, CUL2, PCK2, NGF, NIT2, CCND1, TOR1B, PPA1, PTPRZ1, VAC14, BLTP3A, TMEM201, KIAA0513, PMM1, DLC1, HTRA1, MVB12B, SNRNP200, PIEZO1, FMOD, GALNT17, CLN8, MON2, ATP6AP2,
MIF, SRP72, STC2, GART, CCNG1, WWC2, POLR1B, CEMIP, KIF21B, BRWD3, NINJ1, OSTN, CTTNBP2NL, BCL2, PRR5, VEGFB, FAM110B, DNMT1, DPPA2, PPP1CA, ABAT, GSTO1, NMD3, B4GALT3, PHB2,
RECK, AP2A2, TYRO3, PLK2, GTF2E1, SEMA3D, CMTM4, LRRC32, ARHGAP23, ACTN1, CNN2, HOXB9, CAST, SPRING1, KIF13A, RPL18A, MTBP, ATF6B, RNF130, QSOX1, PRKAR2A, PLK3, CALR, MED15, RAB22A,
SH2B1, MED30, CGNL1, MYO7A, AKAP12, HUS1, ITM2C, LATS2, SRP68, COL4A1, DNAJB9, EPB41, GPR153, SRXN1, REEP3, CLCF1, STAT3, NUCLEOLIN, CHAC1, ILF2, DIP2C, LRCH3, SPECC1, GPHRA, PLPP5,
TMCC3, USP33, PLEKHA2, ASAH2, THBS1, TAC1, ATP6V0A1, BST2, ABCC4, CACNG7, POLR1A, JMY, RCN3, ARHGEF25, RARG, TMSB10, CTPS1, SARAF, COL18A1, OSMR, SELENOI, SPARC, PHGDH, ATP8B2, ARL8B,
LRPPRC, DCAF7, DDOST, ADAMTS9, GNPAT, SERINC3, WWC1, TUFT1, AIF1L, ARHGEF18, SEMA3A, SUPT5H, FYRD1, VLDLR, FIBIN, SEPTIN9, ATG3, NOLC1, HM13, NOTCH3, SLC6A17, PXDN, ULK1, RPS26, SAMD12,
ITPR3, SH3BP5, LPAR1, WDR43, LURAP1L, TLL1, CCDC47, SLC25A40, SLC39A7, SLC38A10, TICRR, PLA2G4A, ARFGEF2, AK4, DDX21, ANTXR2, IGF2BP1, AVIL, ADAMTS1, FABP3, FAM171B, VPS33A, CAMK2D, PTGS2, SNX16,
FOXO3, PANX1, OAF, TBC1D1, SEMA3C, KNTC1, UBA5, MTMR4, CD248, GGCX, ITGA11, PTP4A2, SYDE1, EMC10, CHP1, ACTA2, IARS1, PPME1, RPL8, LRRC59, PFKP, FXYD5, EEF1D, TMEM88, SIAH2,
KLF9, RAI14, MAPK6, FAM149A, PDPK1, ELL, POFUT1, NUP188, LTBP1, KCTD3, ESYT1, TMEM63B, TPM1, CXCL14, F2R, TNS3, THY1, CD81, SAP30BP, USP4, GGTA1, MYO1C, TMEM87B, BCAT1, GCN1,
SH3KBP1, MRPS18B, PSMB8, TARS1, FSCN1, NLRC3, CD40, BIN1, PLXNA1, UBE3B, SEC31A, MANF, PTPN9, SLC1A5, ZFYVE9, SLC1A6, DLG1, SLC2A1, APP, ERGIC1, CAVIN2, PLEKHO2, ACTB, FBXL7, NEK9,
LAMB1, RPS16, CNKSR3, CDS2, OSTM1, HSPA9, GRK6, DNAJC13, AMPD2, CTC1, ATP2A2, FAM174B, ARHGAP29, PEA15, CADM4, ALDH18A1, TEX13B, MYH10, ASCC2, ETV5, LDHA, CDK8, ITGA7, SMO, CACUL1,
RUSC2, SLC16A3, UAP1, NR4A2, IL36R, FLRT3, HS6ST1, RBPMS2, IFI27L2, DNAJC5, SDF2L1, PCMT1, VPS35, CYB5R1, FAM162A, GOLT1B, RPS6KA2, GMDS, EGFR, CELF2, SEC24D, FBXO21, LTBR, ASNS, CCND2,
LAMA5, PTK7, PDGFRB, AP1S1, TFRC, PDIA4, SPEG, MAPK1, MLLT1, KLF3, MCM6, ABL1, ADGRG6, TINAGL1, RNF44, YBX3, ATP6AP1, TSC2, GREM1, PIGS, ABCG2, CERS2, MCM2, ADAM12, CCN3,
FEM1B, SYNRG, CTH, STING1, UTP20, DENND10, ETF1, POGZ, IPO4, SLIT3, HSPA12A, MBOAT2, PMPCA, MFGE8, MYC, SLCO3A1, PDCD11, USP45, PPP1R12B, TIMP2, AXL, SPRED2, CDR2L, DDX54, LRRC15,
ARHGAP1, CDC42EP5, SELENOS, TNRC6B, SGPL1, TCEA1, SLC36A4, GBA1, APPBP2, PID1, MAP2K1, AGFG1, PABPC1, ATP9A, SLC2A3, EPHA2, GAPDH, COL4A2, BICD2, PALS2, RPSA, PMEPA1, RRP12, SLTM, CPEB4,
KIF5C, NDN, CDH3, XPOT, PEAK1, ALDOA, GARS1, WIZ, CDK16, PGK1, LSP1, WSB1, GLG1, TMEM184C, DCBLD2, GOT2, RBM15B, RAB8B, FKBP11, PLXDC2, SHC2, GPT2, SOAT1, PDLIM1, PRAG1,
ZER1, NECTIN4, OXSR1, HEATR5B, RPL19, MID2, GRIA3, EVC, UBAP2, TBC1D16, ZDBF2, TRIM66, LNX2, HUWE1, GRK5, MAST4, TYMS, SERP1, WASHC5, RAB21, SIDT2, COQ10B, DUSP5, MTHFD1, P3H1,
HABP4, USP22, TSPYL4, CEPT1, DKC1, SLC16A6, ATF7, RPS8, GORASP2, BDNF, NT5DC3, ARMCX2, CACNB3, CDK18, YBX1, SCN1B, MYO1F, ARL5B, ESYT2, RPL7L1, ZDHHC3, ZDHHC16, TUBB, SCYL2, GLIPR2,
STT3A, RPL27, TNFRSF12A, SOX10, PFKL, CLDN12, MCAM, CHPF, KIF1A, PI4K2B, TMEM176B, MAMLD1, EEF1G, TRIM32, ITSN2, C18orf54, ELAC2, EIF4G1, RPL28, PKM, MICAL1, VARS1, AVEN, NCEH1, BMPR1B,
FTL, CAD, SCP2, MYNN, TEAD1, INTS1, PIGO, INVS, NSF, TSC22D2, CANX, TJP1, ITFG2, RCN1, TRAM1, VAT1L, GHITM, NNT, SLC35B1, PHC2, FKBP10, NID1, SNX30, SORT1, EEF1A1,
EIF2S2, E2F1, RPL34, ZZZ3, SLC27A4, PRSS23, NCF4, RYK, GDF6, FARSB, SMAD3, ARID3A, SPCS2, B3GAT3, ADAM9, PA2G4, RECQL4, GPR180, IL33R, PRKX, RABEP1, SND1, POLE, LEPROTL1, ICE1,
IPO7, TRIP6, OS9, AFG3L2, CTSC, SOX7, FARP1, FLT1, GXYLT1, CLDN4, CKAP4, MORC2, TBC1D9, XBP1, SLC25A15, C1orf50, CDCA7L, MXRA7, TSSK2, SSR3, TEAD4, ZMIZ2, TMEM214, NUAK1, RACK1,
PRPF8, SLC7A11, PPRC1, SCARB1, KLF5

Study: GSE235682
Link: https://rummageo.com/term-search?q=GSE235682
